Set: GSE48812 7 V 6 SULFORAPHANE HUMAN
Species: Homo sapiens
Database: Enrichr library RummaGEO DrugPerturbations 2025
Study: GSE48812
Set type: genes differentially expressed after treatment with a drug or compound
Resource: https://rummageo.com/

Up-regulated or higher (510):
ABAT, ABCA2, ABCB6, ABCC4, ABCD1, ABHD2, ABHD4, ABI3, ACACA, ACAD10, ACADS, ACADSB, ACER2, ACP3, ACSF3, ACSL1, ADGRL1, ADRA2A, AKAP5, ALDH1B1, ALDH6A1, ALOX15, ALPK2, AMHR2, ANAPC2,
ANK3, ANKEF1, ANKH, ANXA9, APOF, AREG, ARFGEF3, ARG2, ARHGAP35, ARHGEF26, ARHGEF9, ARRB1, ARSD, ASAH1, ASPSCR1, ATP10A, ATP11A, ATP1B1, ATP9A, ATPAF1, B3GALT9, B4GALNT1, BCHE, BCL2L11, BCL6,
BCL9, BKGD, BMPR1B, BTN3A3, C11orf71, C1orf216, C22orf15, C2orf76, CAB39L, CADPS2, CAMKK1, CAPN13, CARNS1, CASTOR2, CBFA2T2, CBLN2, CBX2, CBX6, CBX8, CCDC117, CCDC121, CCDC125, CCDC134, CCNG1, CCNH,
CDC42BPG, CDH15, CDK19, CDKN1B, CEBPA, CEP250, CFAP263, CGN, CGNL1, CHD3, CHPT1, CHRNA2, CKB, CLDN4, CLDN8, CLSTN1, CMBL, CNNM2, COA5, COL26A1, COL6A1, COL6A2, COQ8A, COQ8B, CPE,
CRAT, CREB3L4, CSAG1, CSKMT, CYB561, CYB5A, CYB5D1, CYB5D2, CYB5R5, CYFIP2, CYP2U1, CYREN, DBNDD1, DBT, DCAF6, DDAH1, DDO, DEGS1, DGKB, DGKD, DGKQ, DHFR, DHRS7, DIDO1, DIO3,
DISP1, DNAH8, DNASE2B, DOT1L, DRC4, DUSP16, DYRK1B, ECHDC2, EDA, EDN2, EEIG2, EEPD1, EFNA5, EGF, EID1, ELL3, ELOVL2, ENDOD1, EPB41, EPB41L4B, EPHA10, EPHA7, EPN3, EPPK1, ERBB3,
ERGIC1, ETFA, F12, F5, F8, FA2H, FAM120AOS, FAM120C, FAM13B, FAM162A, FAM234B, FAM43A, FBXL17, FCGBP, FCSK, FECH, FNDC10, FOCAD, FOLH1, FOXA1, FOXRED2, FRMPD1, GAA, GABRA3, GABRB3,
GADD45G, GAGE13, GAGE2A, GASK1B, GATA2, GATD3, GGCT, GIMAP6, GKAP1, GLB1L2, GLYAT, GLYATL1, GLYATL2, GOLM1, GPD1L, GPR137C, GPR158, GPSM1, GRHL2, GSE1, GSR, GSTA2, GTF3C1, GYG2, H2AC6,
H2BC21, H6PD, HGD, HID1, HINT3, HLA-DMB, HLF, HLTF, HMG20B, HOMER2, HOOK2, HOXB13, HRNR, HTR2C, IDH1, IFT122, IFT140, IL17RC, IQCE, ISX, IVD, KANSL1, KAT2A, KCNC3, KCNG3,
KCNH8, KDM4B, KDM6B, KIAA0513, KIF1A, KLHDC9, KLHL1, KLHL26, KLK15, KLK2, L3MBTL2, LENG9, LIMCH1, LINGO4, LMNB2, LRRC20, LRRC26, LRRC37A2, LRRC56, LYNX1, LYRM7, MACIR, MACROD1, MAFB, MAGEA1,
MAGEA12, MAGEA3, MAGEA4, MAGEA8, MAN2A2, MAOA, MAP1B, MAPDA, MAPK12, MAPK8IP2, MAPRE3, MCCC1, MDM2, MED12, MIMS2, MLEC, MLPH, MMEL1, MMP12, MOGAT2, MORN3, MPC2, MPP3, MPV17L, MRPS35,
MSI2, MSL3B, MTARC1, MXD4, MYBPC1, MYH14, MYL5, MYO15B, MYO6, MYRIP, NAAA, NACC2, NADK, NBEA, NCOA1, NDRG2, NECAB3, NECAP1, NEK6, NEO1, NETO1, NEURL1B, NFIX, NINJ1, NIPSNAP3A,
NKD2, NKX3-1, NLRP11, NRARP, NRN1, NSF, NTPCR, NUDT16, NUP210, OMA1, OPLAH, OR8G5, OSBP, OSBPL5, P4HTM, PABIR1, PAGE1, PARP1, PCBD2, PCCB, PCNX2, PCSK6, PEBP4, PGC, PHF12,
PHF8, PIGM, PIGP, PIK3C2B, PIK3R3, PIR, PKD1, PLA1A, PLA2G2A, PLA2G4F, PLA2G6, PLEKHH1, PLPP1, PLPP5, PLPPR2, PMPCB, PODXL, PODXL2, POTEC, PPFIA3, PPFIBP2, PPM1M, PPP2R2C, PPP3CA, PRKD1,
PRMT6, PRPF38A, PSEN2, PSKH1, PTGFR, PTPRS, PWWP3A, RAB17, RAB24, RAB26, RAB6C, RALGDS, RASSF3, RBL2, RDH11, REPIN1, RETREG1, RFX5, RFX6, RHOV, RHPN1, RNASET2, RPAIN, RPS6KL1, RRAGD,
RSAD1, RTN3, RUSF1, RXRA, SALL2, SAMHD1, SAPCD2, SBNO2, SCARB2, SCMH1, SCYL1, SDSL, SEC11C, SEL1L3, SELENBP1, SEMA6A, SEPHS2, SERINC5, SESN1, SEZ6L2, SFTPA2, SGK3, SGSH, SGSM1, SH3BP2,
SHROOM2, SHROOM3, SHTN1, SIRT3, SLAIN1, SLC11A2, SLC12A7, SLC16A6, SLC22A2, SLC22A23, SLC22A3, SLC25A16, SLC25A33, SLC25A42, SLC25A45, SLC26A1, SLC26A11, SLC29A2, SLC2A12, SLC2A8, SLC30A4, SLC31A1, SLC35E2B, SLC37A4, SLC43A2,
SLC45A3, SLC46A1, SLPI, SMIM14, SMKR1, SMPDL3B, SNAP29, SORD, SPATA20, SPC24, SPIRE2, SPTBN2, SRD5A3, SRSF8, SSTR5, ST3GAL1, ST6GALNAC1, STEAP1, STK36, STK39, STRADB, STRBP, STUM, STX3, SYBU,
SYNE4, SYNGR1, TBC1D24, TBC1D30, TBC1D9, TBL1X, TBX10, TBX15, TBX3, TESMIN, TGM3, THEM6, THNSL2, TLE2, TM7SF2, TMEFF2, TMEM129, TMEM140, TMEM184A, TMEM254, TMEM63C, TMEM8B, TMEM97, TMOD1, TMPRSS2,
TMT1A, TOM1, TOX4, TP53INP1, TREX1, TSPYL4, TTC38, TTYH2, TXNRD2, UCK1, UGT2B28, ULK1, ULK3, UNKL, UPK3A, UQCRC2, USP13, USP54, VASN, WDR90, WNK2, XYLB, YPEL2, ZBTB37, ZBTB42,
ZCCHC24, ZDHHC4, ZFHX3, ZIC2, ZKSCAN2, ZNF3, ZNF32, ZNF664, ZNF709, ZNF875

Down-regulated or lower (1172):
CMTM6, SPSB1, LRRC8A, NIBAN1, PDE4DIP, INF2, IQGAP1, MICA, OSBPL10, GPX7, PKN1, SHC1, EPAS1, PROCR, IL10RB, LAMA1, TRIP12, IGFBP4, YWHAH, MLLT11, COL18A1, BACE2, EXOC2, MSN, TCN1,
ZSWIM6, ZSWIM4, LYN, TRIP10, EFEMP2, CYTH3, CDCP1, PTPN1, SLC25A43, CYP51A1, EXTL3, WNT5B, JADE2, EIF5A2, SYT1, SND1, MYORG, TUFT1, RAP2B, TACR2, TINAGL1, UBP1, COPA, MVD, LIF,
PADI1, ACVR1B, ERO1A, ADCY8, ITPR3, MICALL1, SERPINB8, TCF7L1, MGAT5, FKRP, PTTG1IP, GALNT6, POLR3C, CLIC4, CD82, CSRNP2, COL4A1, CARD6, SMAD3, CCNY, PGM2L1, STK17B, JUN, CTSC, PPP1R3C,
OPN3, UBE2D3, PLCXD2, MAP1S, ABCF1, MCAM, SERPINE1, RNF217, COXFA4L3, NCOA3, DKK3, CDC50B, SCD5, KBTBD2, ARF6, MYOF, PLAUR, KLK10, HOXA1, SNX9, BMP2, WDR4, MXD1, STK32B, CAP1,
LGALS9C, FAM110C, HOXD1, S100A11, PSEN1, SEPTIN10, RRAS2, VPS4B, WDR37, ACSF2, LYPLA2, SLC25A28, SYMPK, CRKL, KIF13A, LPAR1, CD44, CBFB, SPTBN1, PLRG1, LTBP3, LGALS3BP, CDC42EP5, ATOSB, SERPINB5,
ARHGEF7, PTPN14, SOX2, CARD10, AMOTL2, CTSL, STC2, LAPTM4B, MCC, SERTAD2, PLTP, C22orf23, MVP, RNF149, BCL10, FGD6, HNRNPUL2, MATN2, METTL9, TACSTD2, COL4A6, DCTN5, CDYL, ADIPOR2, COTL1,
CHRNB1, FSCN1, YWHAZ, HBEGF, TLR4, MAP1LC3B, GJD3, UBTD1, SCARA3, MAPK13, SGK1, RAB7A, TRIP4, DDB1, RAB6A, ATXN1L, INAVA, TMEM51, CLIP4, SERPINA1, AVEN, PRKCQ, ZNF311, EFNB1, GPX8,
TANC2, IFFO2, SERINC2, UNC13D, MOB3C, VASP, CMIP, SERPINB7, CXCL1, TES, CTSB, SAE1, ITGA6, TLN1, ZDHHC7, THAP12, CENPH, HMCES, UGT1A6, FBXO45, KCNJ15, CERCAM, POTEF, TGFA, KLK9,
BMAL2, TRAPPC10, CDK17, EFHD2, OAT, NPC1, HPSE, LGALS3, YY1, TRAK1, ACTN1, MGLL, ABT1, INPP1, FZD6, MITD1, CEP15, VSIR, GPRC5A, PSMC1, FUCA2, RTN4R, COLEC12, TMSB4X, AKR1C1,
FBLIM1, EXT2, UBE2L6, LAMP1, DDOST, SQLE, SVIL, IRF6, LMNA, RUBCN, ZBED2, MINK1, PLEKHA2, ERRFI1, PPY, NMT1, ARL4D, TXNDC9, DSE, MMP28, COL8A2, MCL1, THBS1, CRCT1, CSNK2A2,
ILK, MOB3B, AVPI1, TMEM50A, MAFF, MSANTD3, DUSP5, SPRR2E, SEC14L1, CRYBG1, LATS2, ADM, MFSD2A, ARMCX2, RELT, LYPD3, TNFRSF10A, COL7A1, TNFAIP1, NIPAL4, CACNA2D1, FGD1, ADORA2B, MTMR2, STK17A,
DDR1, MFF, CHMP1B, ECE1, ELL2, FBN2, BFAR, AMMECR1L, SQOR, SAP30BP, DOCK6, IGF2, CYP2S1, NDEL1, ZNF732, ALDH7A1, SLC9A1, COL22A1, SPHK1, ST3GAL6, MICAL2, SH3BP1, MED20, MYO1E, ESD,
SMTN, CERS6, FKBP9, ABL1, CTTNBP2NL, C3orf52, PABPC4L, KRT31, ZNF436, PLCH2, ST14, EMC1, ESRP1, CASP4, RBM33, ADCY7, GPX2, DGKA, AXIN1, KLF3, RBM19, ZNF697, LIPG, TBC1D2, MYL12B,
FAT1, DSTN, AGRN, MBD1, GPATCH8, PLIN3, CRIM1, ARL4C, NBAS, AMOTL1, PDCD1LG2, ASXL2, S100A3, IRS2, PAMR1, STAM, PLEKHG3, DEFB1, UBXN10, SRSF3, MYL12A, EHD1, MAP3K9, ADHFE1, HNRNPM,
GNA15, PANX1, KLHL5, BMP1, IFITM1, NCK2, KCTD10, HOXB7, DPEP2, P4HA2, KCNK1, CA10, TDRD9, DUSP4, HAPSTR1, SERPINH1, YKT6, CYBA, YBX3, APP, TRIB1, CIZ1, MED25, PHF19, SLC25A24,
TAGLN2, SDC4, SIPA1L1, ADGRA3, FLII, HMGA2, DHDDS, TMEM40, HLA-E, CAVIN2, ZDHHC8, SDR42E1, TGFB1, RNF39, SLC16A2, SLC38A1, SLC35D1, RPS6KA4, TMEM184B, NECAP2, ITGB4, DHX16, ARHGEF3, KLF5, DOCK9,
RHEB, KLC3, BTBD7, ARPC2, PRR15, NTN4, IGFBP7, HDAC7, PLXNB1, ZNF22, PALM2AKAP2, PLPBP, AGPS, ARHGEF2, EZR, TPM4, GSDMD, DSPP, CTSZ, ACVR1, IGF2BP2, RBM12, PKM, DNAJA4, PINK1,
GLRX3, OXSR1, ANO1, NANOS1, LUZP1, FYB1, CSNK1E, AGFG1, BLCAP, TGM2, ALDH1A1, SYNJ2, IKBIP, PTGS1, WDR1, PAX8, CLIC1, GAPDH, TRIO, DHRS3, SEC14L2, CHST15, RELB, CCDC69, MYCBP2,
TENM2, CAPN1, LEPROT, S1PR1, ZNF496, GSTO1, KCNN4, TRAM2, CDV3, SMURF2, SERTAD1, PPP4R1, PEAK1, DUSP6, HR, TAGLN3, HS3ST1, SF3A3, PACC1, STING1, SEMA3F, RYK, SPTLC2, PLEC, AFAP1L1,
ZPR1, PLAU, EPHA1, COL17A1, SLC14A1, SEC14L3, PRXL2A, SP140L, CHST11, PDGFC, SCD, SLC39A13, GIPC1, NFKBIE, SH3TC2, GRAMD2A, EIF4G2, GCLC, DNAJB6, SMYD2, PVR, RUNX1, KIRREL1, KLF10, FBXL19,
CRYBG2, CDC42EP1, OSBPL6, ETHE1, PLEKHG5, PAPSS1, AJUBA, KRT8, CAVIN1, ITGB5, UGCG, CCDC120, SLC2A9, CEACAM6, QPCT, TNIP1, FN1, NCLN, MRTO4, HOXD9, RNF128, TFCP2, PTP4A2, KLHL21, SH3RF2,
CPNE2, MARK1, ADGRF1, SMARCC1, TCF20, WDR45B, LAMA5, SSR3, KRT9, DAND5, ANO6, GAS6, TMOD3, ACTG1, FAM168B, KRTAP2-3, PYGL, F11R, ZNF629, TWIST2, PORCN, TMUB2, FGF11, TGOLN2, MST1R,
DUSP14, GANC, APOBEC3C, CAPZB, MED15, AXL, MYC, HEG1, DSC3, MALL, SLC75A1, KRT18, HAS2, OAS3, PARD3, F2RL2, LRRC42, GPC1, NPC2, MGAM, SALL3, DNMBP, ADGRE5, MTHFD1L, ADH5,
DAB2IP, C6orf132, FOXP1, FCHSD2, DCTN1, FURIN, CYFIP1, PCYT1A, RIPK2, CCND2, ZNF655, DCBLD2, KDSR, AHNAK, ZYX, SEC31A, OSMR, ARHGAP40, ARL6IP6, ESYT2, SLC30A1, ELOA, PDIA6, LASP1, PLCB3,
PI4K2A, F2RL1, C1QTNF6, DPY19L1, TMCC1, MISP, CTNNA1, G3BP1, ELF4, SPRY4, FOXQ1, UXS1, NSG1, EPB41L2, TIPARP, SPTAN1, CALCOCO1, SLC35F2, PGRMC1, ATXN7L3, KLF6, PROSER1, AP3S1, TRIM44, KRABD1,
ZFP36, MXRA7, PPIC, SPARC, CGAS, TDP2, INSYN2B, TXNDC5, GNL1, PRKAG2, TNFRSF21, RAP1B, RTN4, GLS2, TNFRSF12A, SNX7, SSH1, GOLGA7B, LONP1, RUSC2, COL16A1, CALU, CCN2, TP63, NRP1,
GADD45B, SOX7, MDK, CELSR1, LTBP1, GPAT3, CPM, SORL1, RCAN3, PARVA, XG, ALS2, PGM1, NID1, KRT19, PRICKLE1, PLAT, SERPINB13, FOSL2, HOXD11, BZW2, ERCC1, ITPRIP, TRIP6, HMGN4,
WDFY2, ANXA2, PCSK7, MYO10, RAB31, CSF2, APOL6, PHTF1, SPINK7, TJP2, ACTR2, HMGA1, MAST4, F3, SWAP70, PIGU, PPP3CA, DPYSL2, HLA-A, PPP1R13L, GPBP1L1, TGFBR2, LTA4H, HOMER3, KLF13,
SEMA3E, STAU1, TRMT6, DUSP7, EBNA1BP2, NAB2, GPR87, BCAR1, FBLN1, RBMX, APLP2, SCAF4, SH3GLB1, ATP10D, STK24, MPZL2, SOAT2, YWHAB, MCFD2, APBB2, ADAM8, CD59, PROSER2, SCGB1D1, VCL,
SCNN1A, IL1RAP, SCRN1, STAT6, HDGFL3, TNIP2, SNCG, AHNAK2, SMARCD1, TAX1BP3, TOR1B, CBL, STPG1, CDK18, TUBB2A, ACOT7, ZNF410, ALDH1A3, PLEKHM2, BAK1, CORO1C, VPS37B, PRNP, CEACAM19, PLS3,
SOWAHC, LRCH1, FOXC2, GM2A, SPTLC1, UBA2, AFAP1L2, CAPN2, ZNF469, NRBP2, LRP10, TSPAN14, CDKN2B, SPINK6, IRF1, CTTN, TPST2, FSTL1, SAMD5, RILPL2, SEMA3C, FEZ2, PTPRK, GSDMC, USB1,
PKP2, FERMT2, MARK4, LIMA1, LMO2, PDE7A, ERAP1, HSPG2, TNPO3, LGR4, IRF2BP2, PITPNB, PDLIM5, STAC, MYH9, HMGCS1, SPATS2L, OSBPL9, CLSTN1, RNF103-CHMP3, EMP1, ETS1, MARVELD1, KLC1, RCN1,
IGSF3, BZW1, SEPTIN9, ADAM17, PTPN12, NTM, INA, GSDME, SMAGP, FGFBP1, PRSS23, CPA6, SFPQ, LGALS7B, NUMB, DKK1, SGMS1, MRPS10, ARPC5, REXO2, DDIT4, OGFOD1, TM7SF3, SAP130, NNT,
CALM2, KHNYN, FLNB, IRS1, MOB1A, KDM1A, COL4A2, PPP1R26, PRC1, FUS, NUP37, TTC22, POLR2A, NPAS2, ITGA5, TSPAN6, ZNF219, RFTN1, TMBIM1, ANXA5, XYLT1, NCEH1, TFEC, ABCC3, STK26,
SLC23A1, ETS2, PKP1, RAB11FIP5, MEAK7, ARHGAP1, SEMA7A, ADAM19, LAMB3, EDN1, TGIF1, YAP1, SPRED2, TSPAN5, SSPN, KIAA0040, MYO1B, FGFR2, LDLR, PCSK9, WWC2, HTRA1, SH3PXD2A, KPRP, ITGB8,
FSTL3, CEMIP2, CD55, SH2B3, ITGA3, ARPC1B, PLK2, ANKS6, STX6, TMEM43, CERK, PLSCR3, P2RY2, PLP2, MSMO1, STARD13, PPL, SH2D5, GRN, PLXNA1, ENTPD7, PHLDA1, ARAP3, GNAI2, SRGAP1,
KCNH8, GLG1, LHFPL2, TENT4A, ABL2, SERPINE2, MREG, MOGS, GSN, SDK2, RHCG, FST, ANXA4, JAK1, ZDHHC18, BTBD10, ASAP1, HNRNPAB, HLA-C, TSPAN4, REPS1, CCDC71L, SLC16A1, IL13RA2, TFG,
LAMB1, MTRF1L, XDH, DUSP11, PHF13, TSR1, NUTM2A, GJB5, MPRIP, PDLIM1, PRKD2, KANK1, AKR1E2, AREG, FRMD4A, JARID2, PISD, ABLIM1, VLDLR, IFNGR2, RAPH1, DYNC1I2, CARMIL1, IL33R, RRAS,
PXDN, DPP9, ARHGEF18, MED10, SPRR2D, CA2, TEAD1, CD24, CA12, VIM, FAT2, CYRIB, FRAS1, NXN, AURKA, EGFR, FHL2, M6PR, EPDR1, BCAR3, CPVL, CASKIN2, PCDH7, SLC31A2, ENC1,
TNNC1, GBP1, ANKLE2, ATP13A2, PTK7, TNRC18, AHR, TUBB6, PERP, NIBAN2, ARPC3, ARHGAP25, MAP4K4, ZFP36L1, ERC2, THSD4, CNN2, GATAD2B, BICD2, SPIRE1, SLC20A2, EXT1, GRB7, HAS3, LOXL2,
PRR11, ACTN4, DONSON, STK10, DYRK3, IFITM3, EXOC6B, ERC1, SOCS2, ARHGEF1, LDHA, THBD, CCNYL1, SRFBP1, ANKRD13A, CNN3, VEGFA, SULF2, RAP1GDS1, YWHAQ, SRSF4, NDE1, CORO2B, ABI1, LRP12,
XRN2, PRPF4, KHDRBS1, NOTCH2, KIFC3, PPFIBP1, UBXN2A, CLMP, SAMD4A, SLC16A9, TXN2, MYO18A, LMNB2, KLK5, MTMR3, PFN2, KLF12, U2AF1, PALLD, STK4, RALB, TPM3, MOGAT1, OSBPL3, TSPAN1,
B4GALT1, RBMS2, LIX1L, DCTD, SLC20A1, PABPC4, HOOK2, SMURF1, EIF3C, GJB4, TICAM1, ANTXR1, TMEM154, PELI1, RAB35, NHSL1, CDK7, ARSJ, MYO5B, PPP1R14A, MAPK1IP1L, IGF2BP3, CLPTM1, NIPAL1, FRMD4B,
AKT3, ASXL1, PLK3, PLCD3, LPCAT4, TMPRSS11D, RABGEF1, CHST3, CDCA4, PPP3R1, PEG10, PLEK2, CLIP2, AKR1B1, NIP7, MUSK, METAP1, RAB38, LRP8, EHD4, GALNT2, TENT5A, TLE4, JAG1, NOL7,
ERLIN1, PLOD3, UHRF1, PTGFRN, IDS, PFKP, IER5, STK11IP, ZNF185, CTNNB1, RBFOX2, AFAP1, RIN1, DHTKD1, RAB1A, CD58, TCOF1, PXDC1, HNRNPK, TM4SF1, JOSD1, FLNA, CAVIN3, IL13RA1, SMIM3,
CARD16, EXOSC10, SACK1G, LPXN, HMG20A, AFDN, GNAQ, TRAF3IP2, SLC6A15, CDH4, DUOXA1, DOCK5, CCT4, LDHB, EPHA2, PKN2, TEAD3, CDH13, MAP3K20, CORO1A, SLC2A1, VAMP3, DPYSL3, DESI2, CACUL1,
VOPP1, ERMP1, CRTC3, JUP, WWTR1, GPR153, NPTN, TCEAL9, SYK, CRCP, GPR161, ZNF281, DDX39B, FUBP3, TIMM10B, LZTS1, PAFAH1B2, PDLIM7, NCKAP5L, RASSF8, SERPINF1, TRIM22
